Organism: Homo sapiens
Source: Harmonizome dataset CMAP Signatures of Differentially Expressed Genes for Small Molecules
Set type: small molecule perturbation
Association: gene-small molecule associations by differential expression of gene following small molecule perturbation
Measurement: gene expression by microarray

Increased expression (97):
NRF1, CNTN1, INPP4A, FLI1, SBF1, CUL9, ETV7, LILRB3, CADM3, CCL22, CBX2, ACP3, ADRB3, MR1, SPHK2, FOXN3, EMID1, ONECUT2, POU4F2, RPS4Y1, ABHD6, HMOX1, FOXG1, IFIT1, S100A11,
CD82, NCBP2, GTF2F2, SZT2, HROB, PDE9A, AQP3, TFAP2A, GK, INKA2, NCAPH2, ANKLE2, S100A8, KCNK12, PEX1, CDKAL1, TTLL4, SDHB, KIAA0319L, ZFHX2, LMF2, SIPA1, GRK5, TUBA3C, ROR2,
WDFY3, SNCA, GHRHR, TSC2, GUSBP3, GNL3L, JAK2, RABGAP1, ABCB9, N4BP2L2, TRD, TRAK1, APBA2, CBFA2T2, BTD, CASP1, MST1, MYL4, RWDD3, TTC38, RPGRIP1L, FANCA, ZNF646, TSNAXIP1, PLCD1,
DGCR8, GYPB, COQ8B, CREBBP, KDM6B, BAHD1, MOBP, KIF13A, ALOX15, LIG3, TFAP4, POLR2J4, RHOH, SDHD, LRRFIP1, MMP11, NDUFA5, CTDSPL, MLLT10, CACNA1H, GULP1, MIA2

Decreased expression (97):
EIF5A, H4C6, TFF2, MOCS3, PHLPP1, IRF1, DDX6, STAG3, TCTN2, CCDC85C, KMT5A, GTF3C5, H3C2, LOC390998, CIC, FUZ, RIBC2, GPATCH2L, PMCHL1, LINC03124, NME6, PAFAH1B2, INPP5J, PIM2, SLN,
WDR91, PCOTH, MAN2C1, NPFFR1, NXPH4, ROM1, MBTPS2, CPPED1, FBXO31, MITF, WDR25, B4GALNT1, ZNF747, ALPK1, GARRE1, RUSC2, SLC47A1, RIN2, PLEKHO2, NRTN, PPP2R3B, IDI2-AS1, POMT2, MTNAP1, LRIG1,
LHX6, HPN, WLS, H1-0, CCNT1, TNFSF9, ERCC5, FAM169A, PGGHG, PARD6B, PLAC8, DRC8, METTL16, FBXO22, ANKRD2, TH, STAB2, H2AC13, B3GNT4, H2BC11, ALS2CL, BCL9, IL12RB1, CBX8, C5,
TICAM1, RFTN1, RNASEL, SCML2, FLT4, BMAL2, SOX12, SEMA4D, IGFBP6, TRIP10, TMC7, OR2F1, VGF, FLCN, TMEM209, C1orf105, FAM184A, VIPR1, TAF15, QPCTL, TRPV1, ENTPD5

Gene set: velnacrine-3292
